Cell-essential genes in AsPC-1
Homo sapiens, BioGRID ORCS

To identify gene hits at an FDR < 0.05, ORCS estimated FDRs for the CERES Avana dataset using customized gold-standard positive and negative sets of genes. The custom positive set included genes essential in at least 90% of cell lines in both the CERES Avana dataset (PMID:29083409) and the 10 lines included in Bertomeu et al. (PMID:29038160). The custom negative set included genes essential in zero cell lines from one of the two datasets and in <=10% of the other dataset.

Cells: AsPC-1 (Pancreatic Adenocarcinoma Cell Line)
Setup: Timecourse, 21 Days
Phenotype: cell proliferation
Library: Avana (CRISPRn, knockout, Cas9)
Format: Pool, negative selection
Genes scored: 17670
Analysis: CERES
Hit criterion: Score.2 (FDR) < 0.05
Study: Meyers RM (2017), PMID 29083409

Hits (1879):
TBC1D3C, WEE1, PSMB3, TXNL4A, RAN, PSMD7, SS18L2, POLR2L, AIRIM, LUC7L3, RPL9, NIP7, KPNB1, BUB3, FCF1, MYC, EIF2S1, SNRNP200, PSMA6, ATP6V0C, RPS20, TBC1D3H, RRM2, SF3B4, PRPF19,
TARS1, PCNA, VCP, RBM22, RPS29, RPL12, HAUS1, RPL4, RPL23, SNRPE, RACK1, DDB1, PSMA1, PRELID1, RUVBL1, MED30, DONSON, XRCC6, DBR1, EEF2, COPA, CHAF1B, RNGTT, POLR2I, ESPL1,
RPL24, FAU, CDC123, KIF11, ANKLE2, LSM2, RPS8, CHMP6, CTCF, GUK1, PRPF8, AARS1, NARS1, PLK1, PAFAH1B1, PSMA3, LRR1, HNRNPK, TOP2A, SAP30BP, CCT3, POLR3A, ETF1, COPG1, PSMD14,
COPB1, RBM8A, CDK1, SNRPD1, SRSF2, SNRPF, FARSB, NCAPG, SMU1, SPC24, RPS11, YRDC, NUP43, VPS25, ELP5, SARS1, NUF2, RPP21, DHX37, CDCA8, WDR43, DPAGT1, KARS1, PHF5A, CLTC,
NUP93, TRRAP, SRSF7, ANAPC11, COPS6, RPAIN, CLNS1A, GINS2, GEMIN5, TRNT1, RFC3, GINS1, CDC27, POLE2, DNAJC17, SF3A1, PSMC6, SBDS, SNAPC3, POLR3B, MTBP, CDC45, PSMD4, WBP11, YARS1,
SNRPA1, RPL18, SMC2, SF1, XPO1, HDAC3, MAK16, SNAPC1, GPN2, MED11, RPS6, PSMA5, UTP4, NCBP2, EIF3CL, TRMT112, ATP1A1, POLR1C, RPS9, SF3B5, PUF60, RPA1, RRM1, SCFD1, RPL37,
U2AF2, PPWD1, PCBP1, RPL37A, RFC2, TAF6, POLR2A, POLR2J, ATP6V1B2, PDRG1, CDC7, WDR18, TMED7, MIS18BP1, POLR3H, PSMB4, SNW1, TCP1, NDC80, FBL, SMG1, RPL32, POLR2D, EXOSC8, SRSF3,
DDX41, POLR2B, MASTL, PSMB6, THAP1, CDC20, BUD31, NSF, INTS11, CENPW, DHX8, WDR7, POLR3K, RPAP1, NACA, PCBP2, RABGGTB, RPL27, DDX56, CDC16, PRPF38B, ATP6V1A, KTI12, INTS3, CCT4,
TIMELESS, PSMD6, COG3, ZMAT2, URB1, RPL10A, SF3B3, ALG2, DTL, EIF4A1, ECD, ALG11, MMS22L, RNPC3, SUPT6H, CDK7, GTF2B, PMF1, PHB1, RPL8, DDX55, NUDT21, POP5, RPL5, RPS17,
XAB2, LTO1, NOP58, ZBTB11, PSMB5, PRPF38A, MED8, SNRNP25, NEDD1, HAUS6, TRAPPC1, CPSF4, SNRPB, AFG2B, DDX49, PTPA, GTF2A2, ZMAT5, BIRC5, PELP1, SNRPD2, TOMM22, NOC3L, DHDDS, SOD1,
OSGEP, CDC23, RPS15A, EIF3A, DDX42, TBCB, KRAS, WDR82, RUVBL2, SNRNP27, ACTL6A, SLU7, CAPZB, BYSL, SNRPG, DAD1, TXN, HSPE1, PAXBP1, TFRC, COPE, SDE2, SLC7A6OS, RPL26, BUD23,
RPL3, PSMA2, SFPQ, PRIM1, TIMM10, SNAPC5, RPS13, EMC3, RPN1, CFAP298, UTP15, DYNLRB1, COPB2, SMC3, MDN1, SUPT5H, RPS24, TICRR, ORC6, UBL5, YKT6, MCM5, TUBB, TRIAP1, CENPK,
TRAPPC3, CARS1, LYRM4, POLE, WDR77, GPN1, SRBD1, TINF2, TUBGCP2, CCND1, NFS1, GRPEL1, ATP2A2, NELFB, SPC25, TSR1, TAF8, SRP14, EEF1A1, POLR2C, WDR12, POLR2K, DTYMK, MTOR, DUT,
TUBG1, POLR3F, RSL24D1, HYOU1, NMD3, ERH, KIF23, RPLP0, POLR2E, EIF3D, PPP1R15B, EIF3M, ESF1, EIF2B3, UBTF, ATP6V0B, RPL19, YARS2, PSMD3, RPL11, LONP1, SRP54, ATP6V1F, PMPCA, RAE1,
CRNKL1, RPL14, EIF5, NHLRC2, DHX33, CCNA2, RBM25, INTS9, RCC1, VARS1, SLC39A7, UBR4, LSM8, ZPR1, UBA2, SMC4, UTP20, GINS3, RBM17, ECT2, SPOUT1, DHPS, SEC13, EIF3E, CSNK2B,
RACGAP1, TNPO3, THOC3, TRAPPC4, POLD3, PRPF31, CENPN, SSRP1, GNL2, CIAO2B, GTF3A, CDC6, RPL17, RPL23A, YJU2, CIAO3, NAE1, SF3A2, NOP10, NUP133, ATP6V1D, ISCU, RPA2, SSU72, NOL10,
DYNC1H1, NOP2, SRSF1, WDR75, BRIX1, MCM7, KIN, PSMA4, MCM2, CDC5L, POLR1A, EXOSC6, VPS13D, NCAPG2, HNRNPC, QARS1, NCBP1, SEC61A1, PDCD2, ARL2, PMPCB, GMPS, HEATR1, NEDD8, RRN3,
USP36, MED4, FMC1-LUC7L2, RABGGTA, PRMT1, DYNC1I2, ZNHIT2, EIF3G, DMAP1, PDCD11, HSPD1, SMG5, SF3A3, PPP6C, RNMT, CIAO1, CCT2, COPS5, PGS1, RGPD6, PFDN2, PRELID3B, ELP6, TOPBP1, PRMT5,
SMARCB1, PPP1R2, SAE1, PSMD13, DPH3, RPS28, RPS18, MTREX, NOP56, POLA2, ADSL, XPO5, XRN2, MARS1, NUS1, TUBGCP5, RPLP2, CENPA, PRC1, RPP40, DNAJC9, TUT1, PCF11, BUB1B, ALDOA,
GSPT1, BORA, CLP1, AURKB, RAD9A, MAD2L2, PDAP1, GPN3, ARMC7, RPS14, SF3B2, RPL38, ZNF830, RBM39, NLE1, PPP4R2, OSTC, BRF2, DDX10, SENP6, TAF5, H3C15, SAP18, RIOK1, CNOT9,
CHORDC1, CNOT3, DDX47, H2BC11, TAF1C, METTL16, NOB1, NIFK, RPS16, RPL31, RPAP2, AHCTF1, IK, RPL7A, SYS1, TBCC, CDK9, MFAP1, PSMC5, CHD4, PPP4C, HAUS3, URI1, RPS25, IARS1,
ARIH1, RPN2, THOC7, PSMA7, TRAPPC8, PCID2, SMN2, RMP64, KRR1, KANSL3, ANAPC2, EIF1AD, WDR74, LSM3, RPL7, WARS1, MNAT1, CSTF1, RAD21, GRB2, SDHD, AFG3L2, CDT1, CMTR1, GTF2E1,
TUBGCP4, PPP2R1A, PAM16, RPS27, CHAF1A, CACTIN, OR4F4, HSPA9, SNRPD3, SNRPC, ELOB, ALG14, MED1, RPP30, TANGO6, TPX2, CTPS1, PWP2, SNRNP70, CSE1L, ATP6V1G1, SLC25A3, BCLAF1, CHERP, THOC5,
HSPA5, VHL, RRP15, FBXO5, TAF7, GEMIN4, CINP, RPL27A, VPS18, U2AF1, U2SURP, ZNF816-ZNF321P, PSMG4, PSMB2, CPSF1, UXS1, MPHOSPH10, DDX24, CWC22, NAA15, TRPM7, CTDP1, NVL, EBNA1BP2, TTC27,
RPSA, GNB1L, MVK, NOP9, HAUS5, VPS41, MIS18A, COPZ1, COPS3, INCENP, EIF3I, RPL35, ZNF676, ELP1, IPO7, SYF2, NUP205, PABPN1, GEMIN6, NSA2, EXOSC4, RPS27A, MMS19, CPSF2, SULT1E1,
ACTR2, PABPC1, NOL9, KAT8, RRP12, HMGCS1, IPO11, HINFP, MOCS3, WDR5, MSTO1, RBAK-RBAKDN, GPS1, DHX15, HARS1, NFYC, PELO, LSM7, DCTN6, RAD51D, RPS3A, MARS2, TPRKB, RPF1, THOC1,
GTF2H4, PPP1R8, NUP62, PSMD11, CHEK1, DDX54, SBNO1, LETM1, POLR1E, PAK1IP1, NUP107, PPIL4, UBAP1, XRCC5, CCNH, EPRS1, RPS3, SEM1, ELP3, TICAM2, FIP1L1, CENPH, PLA2G10, WDR1, EIF4E,
MRPL21, TARDBP, INTS1, POLR2H, MRPL12, NCAPD3, SF3B1, AP2M1, CKAP5, INTS4, TPR, MED6, HNRNPM, MRGBP, IARS2, TOP3A, RPS12, SCAP, WDR55, ILF2, ZC3H18, TLN1, LSG1, POLR1F, ORC1,
ISY1, SNAP23, SGO1, SDHB, PRPF4, ANKRD20A2P, NUP214, RBBP8, MAT2A, PPP2R3C, METTL14, CHCHD4, ATP6V1E1, NOP14, IPO9, RBBP5, GSTT2B, ARCN1, NAPG, EXOSC3, IPO13, SNAPC2, POLD1, ZBTB7A, GTPBP4,
TAMM41, FEN1, RNF4, PRPF6, EP400, PPP1R12A, PSMG3, SEH1L, USP7, BCAR1, INS, TRAPPC11, VPS33A, TRAPPC5, POLR2G, CHMP7, INTS5, RBM28, UBE2M, RPS19, RPL7L1, RIC1, PFN1, ABCE1, ZRANB2,
UTP3, EFL1, CHMP2A, BRF1, CUL1, ORC4, NRBP1, WDR3, PPA1, UBE2L3, BCL2L1, YJU2B, DYNLL1, NOP16, NDUFB6, PFDN6, MED9, CENATAC, CMPK1, ZNF407, KIF18A, NPLOC4, NAA50, TONSL, PRKRA,
CRKL, CDAN1, ALG1, PFDN1, TARS2, EXOSC7, KIF14, RPL6, FNTB, NOC4L, ZBED11, USP5, SUPV3L1, YPEL5, SNIP1, GGPS1, TTC1, KCMF1, TMA16, RCL1, PPIL1, RPA3, ST20-MTHFS, CIAPIN1, CDIPT,
PKMYT1, SDHC, TTI1, RPS15, IMP4, DDX11, YBX1, RPL13, UPF2, AURKA, SRSF10, VMA22, VPS4A, TERF2, SUMO2, PI4KA, EIF4A3, WDHD1, MRTO4, BMS1, KRI1, POLR2F, RNPS1, CDCA5, OIP5,
SETD1A, DR1, MRPL57, PSMC3, MED26, SRP72, DHFR, SNU13, TMEM258, PSMD12, IMP3, PPAN, DNAAF10, CCDC86, ABHD13, BRD4, SNRNP40, CDC40, RRS1, EMC7, SUPT16H, IFITM3, ELL, MRPS23, MED18,
GARS1, SYMPK, GET3, SUGP1, AAMP, DNM1L, BOP1, TYMS, GLE1, DSN1, NDOR1, EIF2B1, RPP14, DNM2, MVD, ATP5F1B, MGAT1, AHCY, DDX23, NUP88, CTU2, ILF3, FAM133B, ANAPC4, VIRMA,
UBR5, WDR46, PTCD3, C8orf33, UFM1, EXOSC10, PLK4, ABCF1, PPIA, TTI2, EEF1B2, RFT1, STX5, MRPL45, ELAC2, TSEN54, BANP, PSMC2, KLF5, PNPT1, TEX10, TIPIN, ZC3H8, TTK, EEF1G,
MRPS7, LTV1, FDXR, CRCP, SAMD4B, DDX27, EIF3H, ANAPC1, CDK2, VPS28, HAUS4, DARS1, CDC42, COG2, MAD2L1, RAD17, PPAT, MED17, PSMD1, URM1, CDK11A, RSL1D1, EIF5A, RPL18A, COPS8,
GTF2E2, NRDE2, TSEN2, AP2S1, RPL36, RAD51, ROMO1, ACTR6, GINS4, PPP1R7, ZNG1B, ESS2, SNRNP48, SOD2, RPS2, COPS4, TMEM240, SKP1, UPF1, POLR1B, H2BC13, GAPDH, NUTF2, MBTPS1, MED24,
TBCA, COASY, TPT1, MCM3AP, PSMB7, ERCC2, DCTN5, HYPK, EMC1, NPEPPS, 729574, TFIP11, NRF1, EIF6, PGAM1, SRPRB, CDC73, SACM1L, POLR3C, WNK1, RPLP1, SASS6, NOTCH2NLA, NDUFS5, TBCD,
RRP7A, MRPL18, PSMD2, RTCB, NUP85, PPP1R10, MEPCE, MED7, YEATS2, GOLGA6L1, KRABD5, MIOS, INTS7, RBM14, USP8, BDP1, UBE2I, CNIH4, E2F6, RPL41, RPS23, NSMCE3, ATR, TGS1, UMPS,
SUPT4H1, YEATS4, DPH6, ING3, RPL34, CEP43, RBM19, LSM6, SEPHS2, UBA3, RPE, DICER1, MTRNR2L8, DDX59, ACTB, SKA1, EXOSC5, PRPF3, MAU2, EXOSC2, MRPL9, SART1, CPSF6, NDUFA11, NUDC,
TFB2M, VPS51, RBBP4, CXXC1, CUL2, ACTR10, VMP1, OPA1, PEDS1-UBE2V1, FAM86B1, NOL6, ALG9, ARHGEF7, NPAT, CRLS1, DCTN3, SNRNP35, PSMG2, POP7, CEBPZ, CDC37, UBE4B, MZT1, MCMBP, RPAP3,
CCT5, NOM1, PGD, CTR9, DDX52, KCNE2, DDX18, CCT8, SLC2A1, ZNG1C, PTPN23, FZD5, RPF2, PHF12, PSMC1, GTF2A1, GFER, STRAP, RPL15, DENR, MAGOH, CPSF3, NAPA, VMA12, LAMTOR4,
DHX36, PPIL2, MRPS22, METAP1, DPM2, RMI1, MED19, MED22, ADSS2, HIRA, DDX21, SEC63, RFC5, SCD, GTF2F2, NCAPD2, UTP18, USP37, ANKRD36, NUDT4, SON, UFD1, SPCS3, RTRAF, MRPL4,
MRPS35, UBE2H, ELOA3BP, RAB6A, PLRG1, ATP5F1D, TAF2, CTNNBL1, PDPK1, AKIRIN2, HJURP, KNTC1, EFTUD2, NPIPA1, LINC03124, PNKP, AK6, SRRM1, CNOT1, NUP35, TADA3, SKIC8, PPME1, LAMTOR3, PTK2,
PTP4A2, GGNBP2, SHQ1, ARF4, NXF1, ACTR8, BRAT1, CYC1, ADNP, NHP2, TOMM40, GRSF1, RPL28, RTF1, CWF19L2, MAX, PTAR1, PYROXD1, SRP68, EIF3F, AFG2A, HNRNPU, TOMM20, MRPL27, POLR1H,
LRRTM3, MED10, DHX9, UQCRFS1, COX17, TIPRL, RPS21, EIF3B, MRPS11, SRP9, GOLGA8K, DOLPP1, KAT5, PIK3C3, UQCRC2, CSTF3, RAC1, TRAIP, COQ4, ZNHIT3, FARSA, SNRPB2, ATP6V1C1, UBA5, RUMY2,
PREB, SPDYE2, SLC7A5, MYBBP1A, VPS35, MCM4, KRTAP5-7, HNRNPCL1, EIF2B4, NCAPH2, MRPL38, RPS7, TUBGCP3, RRAGC, RFC4, DDX19A, DDX39B, DBF4, 10896, RANGAP1, SMG6, OR11H1, SETD2, HMGCR, RRAGA,
XRCC3, BANF1, USPL1, URB2, AQP7, SRRT, HOXA13, NCKAP1, TERF1, PFAS, SMNDC1, KIF20A, C19orf53, PAF1, FDX1, ELP2, LAMTOR2, CHMP1A, FLII, GTF2H2C, SIGLEC14, CFL1, MRPS21, BUB1, NCAPH,
ARGFX, NPM1, SACK1D, SNUPN, GNPNAT1, RARS2, SEC61B, RAB7A, DDOST, KATNB1, SMARCE1, SP2, ZCRB1, SNF8, KRT8, GRWD1, EWSR1, CFLAR, MEX3A, CENPT, LSM11, MRPS6, SRFBP1, ASCC3, RBM48,
PPP1R11, ACTR1A, ANAPC5, MRPL43, PWP1, WDR24, ZBTB35, RPS5, PRPF40A, MYH9, AQR, ATP5F1C, MLST8, RPRD1B, MTPAP, PTPMT1, EEF2KMT, NOP53, SKP2, MRPL33, TUBGCP6, CCNB1, NMNAT1, PPP1CA, POLD2,
NOL8, PDS5A, TRIM49C, NUBP2, STON1-GTF2A1L, UQCRQ, NAA35, GCN1, MST1, UQCRC1, PTDSS1, CCDC59, KCNK13, GOSR2, PTCD1, EIF4B, TMX2, FOXD4, PFDN5, ZNF574, CYCS, ARL4D, OR4K1, EPC2, TTC4,
TPI1, IMPDH2, MRPS25, BCAS2, DCTN2, GBF1, PAICS, LIN54, INTS13, NUP54, PPP1CB, MRPS18B, SNRPA, DIS3, CCDC174, OGDH, GTF2H1, PARN, PNN, USP10, RINT1, ATP5F1E, TAF13, ATP6V1H, LARS1,
COX7C, XRCC2, SETDB1, ANKRD49, MTG2, IFITM2, RAB10, ZNF253, RICTOR, METAP2, ICE2, BRK1, MRPL10, MICOS10, ATP5ME, HARS2, MRPL41, RIOK2, NELFA, RTF2, PIK3CA, GTF3C6, VTA1, TAS2R10, KMT2D,
SURF6, WDR48, SGF29, SREK1, RHOQ, SRSF11, ZNF519, PKM, TAF10, SART3, IRF2BP2, DNAJC8, MCM6, LIMS1, KNL1, SIN3A, DDX6, CEP192, MRPL55, DET1, REV3L, TIMM23, UGP2, ZNF217, UAP1,
SNAP29, ARGLU1, SFSWAP, SINHCAF, CFDP1, EIF4G1, BARD1, CNOT2, POU5F1B, NSMCE1, E2F1, MRPS24, ZMYND8, MRPL53, ADAT2, ZFC3H1, FAF2, GTF3C1, NDUFB4, NAA20, WDR25, SMURF1, HNF1A, SLC4A7, ABHD11,
RBM42, SEC16A, NUP155, NAT10, CENPC, EIF3J, DDX5, FLVCR2, UROD, UQCC1, LSM4, HSF1, NDUFB10, MRPL35, NAF1, RABIF, SRF, COG4, NUP153, CAB39, BIRC6, BRCA1, MRPL13, WDR33, STIL,
SETD5, POC1A, NUP37, PTBP1, ATIC, SLC1A5, DNAJA3, TELO2, SRSF6, HMGB1, LSM5, ALG1L1P, DENND2C, FTSJ3, SLC39A10, INTS6, TXNL4B, PGM3, FAIM, SRCAP, PES1, TBL3, SEC61G, DDX51, FOXD4L6,
IRS2, DDX19B, ZNF117, MYB, SPDL1, ISCA2, CBLN1, SPRTN, CHMP3, BUD13, MAPKAP1, ELOC, DHODH, TIMM13, EIF2B2, COX5B, YWHAZ, KPNA7, DCLRE1B, CAP1, HSD17B12, YY1, DDX46, MRPL49, MRPS16,
KDM8, CDC26, AP3B1, AMD1, INO80E, RPTOR, TFAP4, NUBP1, NASP, TSC22D2, MRPL39, ASF1B, CHTOP, MED29, USP17L5, ZBTB17, NFRKB, STX18, RNF20, KRTAP4-2, SULT6B1, FAM219A, RPS19BP1, CDK6, PHAX,
NUCLEOLIN, GPAT2, FASTKD5, GFM1, ERP44, YTHDC1, TOX4, UTP11, DHX16, GGTLC2, MRPL22, NUP98, CCNK, RTTN, GNPDA2, MRPL28, METTL3, PDE4DIP, INO80, UTP23, OR2T5, RNF19A, LENG1, MIS12, EIF1,
FH, ODR4, TRA2B, HMGN2, RIF1, WDR70, PSME1, H2BC4, RANBP2, STT3A, POP1, SDHAF1, CARM1, EIF2S2, MSL1, CDCA3, SEC62, RRP9, PRP4K, XRN1, PIK3R4, SKA3, CENPF, MRPS34, SARNP,
CLSPN, TULP1, GPATCH1, NPIPA5, CCT6A, ZNF559, KANSL2, INTS10, RGP1, SDHAF2, C1QTNF4, TBCE, ANAPC15, DAP3, HNRNPL, MED21, ISG20L2, WDR4, TIMMDC1, OR5AS1, UBQLN4, CFAP77, LST1, BRCA2, COQ7,
ALYREF, EFR3A, NSUN6, SLC9B1, PSMB1, DNAJC11, NUP160, PRPF39, CHTF8, EARS2, NAMPT, LRRC1, PIGO, PLGLB2, H2BC14, GABPA, UTP25, DNAJC13, DOLK, PDCD6, ENO1, RRP1, MED28, TIMM44, NOL7,
ATRIP, MRPL54, ATF4, QRSL1, LRRC3C, CEP131, DPH2, ITGB1, MRPS27, SDHA, MRPL16, EXOC5, COG6, CYP4F2, TIMM9, TOP1, SRRM2, PTPN11, METTL25, EXOC3, H1-4, POTEG, POLR3D, PRRC2A, ANKRD11,
CREB3, ACO2, ACLY, CCDC30, COP1, MED31, MRPL32, NDE1, PRKRIP1, GTF2H3, SPTLC1, MCM3, IL12RB2, NPB, MRPL36, PRAMEF6, DNM1, NMT1, E4F1, SPTSSA, UGT2B11, PPP2CA, NDUFB3, CFAP20, NFYB,
TADA1, INTS14, FRG2, TVP23C, TATDN1, AGO1, EAPP, PPIH, ICE1, H2AC4, TKT, EDC4, GNL3, NKAPD1, JAZF1, NDUFAF7, CBLL1, EXOC8, TRAF7, OR4N4, POP4, LCE1C, RNF40, GPX8, TAF1A,
PHB2, HEMK2, H2BC6, SLC38A11, ATP6V0E1, ADAT3, KRT6A, ZNF442, OR5K2, KANSL1, ELOVL1, FAM25G, HNRNPUL2, HSP90B1, HAUS8, C9orf78, RBIS, INTS2, PDCL, PSD4, PET117, OTOP1, HLA-C, GFPT1, NME5,
LRRC37A3, FNTA, TAF1B, ZNG1E, EXOSC1, NDUFS3, MRPL14, CYFIP1, CPAMD8, TMEM208, NISCH, LINC02875, UBA52, RBBP6, NDC1, SRP19, SLC3A2, ZNF468, UBE2J2, COPS2, AATF, ZNF492, H2AZ1, CCNL1, NAA25,
TIGD1, ATP5PB, CLCC1, GMNN, SPATA31A5, ZWINT, ZGRF1, RNF8, TAF6L, MOK, WDR83OS, RPL22L1, ACOT12, PSMD8, CCT7, MRPS30, SCO1, OR8K5, ALG8, ATP5MF, BHLHA15, SRPRA, EMC4, RNASEH2A, CNPY2,
CGB5, DDX20, CLASRP, PSTK, DIMT1, APC, UQCRH, ASNSD1, LENG8, ALG6, UBE2D3, TSLIG3B, CSH2, CBFB, VPS4B, LRPPRC, PMVK, ADRM1, VARS2, KIF2C, ANKRD52, SLC19A3, THAP12, SP3, TBL1XR1,
ACIN1, AGAP6, HNRNPH1, PARPBP, RPL36AL, UNC50, UBC, AARS2, RAD1, HNRNPA0, TNS3, DTX2, KRT17, INTS8, FDPS, TMED2, MAIP1, RPL17-C18orf32, COX15, RFK, EFHC1, SERBP1, SPATA31A6, RCC1L, RSPH10B2,
ERAL1, SARS2, COG8, ZNF705A, ORC3, LARP1, METTL1, RAB4A, ARPC3, PPA2, TMEM167A, CPD, MRPL2, MPV17L, RBMXL1, PPCDC, DPH1, GART, SMARCA4, DNTTIP2, GET1, ZCCHC9, NOL12, NDUFA5, GON4L,
NDUFAB1, POLR3E, UQCRB, STK35, EXOSC9, SMG8, SSBP3, KPNA2, CCDC91, MRPS12, TESK1, NCOA6, RFWD3, IL18, ZNF469, OR5B3, TSG101, LRP1B, KPNA6, CTNNB1, GYPB, TAS2R50, GTF3C5, CYB5R4, ACTR3,
TCF7L2, SPCS2, GTF3C2, KBTBD3, BCS1L, DEPDC1, EAF1, DDX1, NDUFAF3, KLC2, CRYZ, PSAT1, SCRT1, COX6C, TUBB8, JMJD6, GLMN, MBD3L2, OR7A10, SMIM18, MYBL2, GPHRA, MIMS1, HERC2, PRORP,
HSPA8, FPGS, ARFRP1, RSRC2
